Organism: Homo sapiens
Source: Harmonizome dataset CMAP Signatures of Differentially Expressed Genes for Small Molecules
Set type: small molecule perturbation
Association: gene-small molecule associations by differential expression of gene following small molecule perturbation
Measurement: gene expression by microarray

Increased expression (100):
ABCC3 ABHD3 AGFG2 AKR1C1 AKR1C2 AKR1C3 ANXA1 ASNS ATF3 BAIAP2 BANP BCL2L11 BFSP1 CA12 CD55 CDKL3 CEBPB CHRM3 CREM CTNS DAPP1 DDIT3 DENND4A DEPTOR DNAJB4
DNM1 DUSP4 E2F3 FOSL1 FZD7 GADD45A GCLC GCLM GOSR2 HGSNAT HMOX1 HSPA13 HSPA1A HSPA6 HSPH1 ISG20 KDM4A KIAA0513 KIF1C LAMP1 LNPEP LRP8 LYRM9 MAFF ME1
MIR22HG MPP3 NEAT1 NKIRAS2 NR3C1 NSD3 OLFML2A OSGIN1 P4HA2 PCK2 PCYOX1L PGAP1 PLK3 PLXNA1 PMAIP1 POFUT1 PPFIA3 PRMT2 RECQL4 REPS1 SAYSD1 SF3A2 SH3BGR SIK1 SLC1A4
SLC23A2 SLC29A1 SLC36A1 SLC7A11 SNAI2 SOCS6 SOWAHC SQSTM1 STOML1 TDRD3 TES TMEM161A TMEM97 TNFRSF21 TNK1 TPST2 TRIM16 TUBA3C TXNRD1 USP22 VEGFA VLDLR ZBTB22 ZHX3 ZNF571

Decreased expression (98):
- ARHGEF10L (Rho guanine nucleotide exchange factor 10 like)
- ARHGEF3 (Rho guanine nucleotide exchange factor 3)
- ARL15 (ARF like GTPase 15)
- ARMCX1 (armadillo repeat containing X-linked 1)
- ASB7 (ankyrin repeat and SOCS box containing 7)
- ASH2L (ASH2 like, histone lysine methyltransferase complex subunit)
- B3GNT4 (UDP-GlcNAc:betaGal beta-1,3-N-acetylglucosaminyltransferase 4)
- BCL11B (BCL11 transcription factor B)
- BCORL1 (BCL6 corepressor like 1)
- BRINP3 (BMP/retinoic acid inducible neural specific 3)
- C3orf52 (chromosome 3 open reading frame 52)
- CAMK1 (calcium/calmodulin dependent protein kinase I)
- CAPG (capping actin protein, gelsolin like)
- CCDC170 (coiled-coil domain containing 170)
- CCDC57 (coiled-coil domain containing 57)
- CERK (ceramide kinase)
- CHST11 (carbohydrate sulfotransferase 11)
- CLSPN (claspin)
- CORO1A (coronin 1A)
- CRYBB2P1 (crystallin beta B2 pseudogene 1)
- CYP1A1 (cytochrome P450 family 1 subfamily A member 1)
- CYP20A1 (cytochrome P450 family 20 subfamily A member 1)
- CYP26A1 (cytochrome P450 family 26 subfamily A member 1)
- DNAJC22 (DnaJ heat shock protein family (Hsp40) member C22)
- EFNA1 (ephrin A1)
- EGLN3 (egl-9 family hypoxia inducible factor 3)
- FOLR1 (folate receptor alpha)
- GLI3 (GLI family zinc finger 3)
- GPR19 (G protein-coupled receptor 19)
- H2AC13 (H2A clustered histone 13)
- H2AC14 (H2A clustered histone 14)
- H2AJ (H2A.J histone)
- HLA-DRB1 (major histocompatibility complex, class II, DR beta 1)
- HOXC11 (homeobox C11)
- HOXC6 (homeobox C6)
- IFT56 (intraflagellar transport 56)
- INAVA (innate immunity activator)
- IREB2 (iron responsive element binding protein 2)
- IRX5 (iroquois homeobox 5)
- KCNF1 (potassium voltage-gated channel modifier subfamily F member 1)
- KCNMB3 (potassium calcium-activated channel subfamily M regulatory beta subunit 3)
- KRT13 (keratin 13)
- LCP1 (lymphocyte cytosolic protein 1)
- LMCD1 (LIM and cysteine rich domains 1)
- MAFB (MAF bZIP transcription factor B)
- MAGI1 (membrane associated guanylate kinase, WW and PDZ domain containing 1)
- MAN2C1 (mannosidase alpha class 2C member 1)
- MPPED2 (metallophosphoesterase domain containing 2)
- MXD3 (MAX dimerization protein 3)
- NIPSNAP2 (nipsnap homolog 2)
- NLRX1 (NLR family member X1)
- NPIPB15 (nuclear pore complex interacting protein family member B15)
- NT5DC3 (5'-nucleotidase domain containing 3)
- OSR2 (odd-skipped related transciption factor 2)
- P2RY2 (purinergic receptor P2Y2)
- PARP16 (poly(ADP-ribose) polymerase family member 16)
- PGGT1B (protein geranylgeranyltransferase type I subunit beta)
- PGP (phosphoglycolate phosphatase)
- PIGL (phosphatidylinositol glycan anchor biosynthesis class L)
- PIM2 (Pim-2 proto-oncogene, serine/threonine kinase)
- PKIA (cAMP-dependent protein kinase inhibitor alpha)
- PLCB3 (phospholipase C beta 3)
- PLXNA3 (plexin A3)
- PPP1R3C (protein phosphatase 1 regulatory subunit 3C)
- PPT2 (palmitoyl-protein thioesterase 2)
- PRODH (proline dehydrogenase 1)
- PRR15L (proline rich 15 like)
- PRR3 (proline rich 3)
- PRRG2 (proline rich and Gla domain 2)
- RGS16 (regulator of G protein signaling 16)
- SMPDL3B (sphingomyelin phosphodiesterase acid like 3B)
- SPATA7 (spermatogenesis associated 7)
- SRPX (sushi repeat containing protein X-linked)
- STARD13 (StAR related lipid transfer domain containing 13)
- STK25 (serine/threonine kinase 25)
- SUSD4 (sushi domain containing 4)
- SYCP2 (synaptonemal complex protein 2)
- SYT17 (synaptotagmin 17)
- SYTL2 (synaptotagmin like 2)
- TAP1 (transporter 1, ATP binding cassette subfamily B member)
- TBC1D17 (TBC1 domain family member 17)
- TCEAL1 (transcription elongation factor A like 1)
- TCTA (T cell leukemia translocation altered)
- TESK2 (testis associated actin remodelling kinase 2)
- TET3 (tet methylcytosine dioxygenase 3)
- TH (tyrosine hydroxylase)
- TIMM50 (translocase of inner mitochondrial membrane 50)
- TRAF5 (TNF receptor associated factor 5)
- TSC22D4 (TSC22 domain family member 4)
- TXNIP (thioredoxin interacting protein)
- UBQLN4 (ubiquilin 4)
- UNC119 (unc-119 lipid binding chaperone)
- WDR62 (WD repeat domain 62)
- ZBED1 (zinc finger BED-type containing 1)
- ZHX2 (zinc fingers and homeoboxes 2)
- ZNF141 (zinc finger protein 141)
- ZNF22 (zinc finger protein 22)
- ZNF276 (zinc finger protein 276)

Gene list: lomustine-7089
